Organism: Rattus norvegicus
Source: Enrichr library DrugMatrix
Set type: genes differentially expressed in rat or human cells and tissues after a compound
Resource: https://ntp.niehs.nih.gov/drugmatrix/

Up-regulated or higher (307):
Aadat Acot9 Acsl4 Acyp1 Adamts1 Adora3 Adss2 Aif1 Akap17a Akt1 Ammecr1l Anapc2 Ankrd13c Anxa1 Anxa5 Arf4 Arfgef1 Atf3 Atp2b1 Atp5f1a Atp6ap2 B3galnt1 Bex3 Btg2 C17h6orf62-ps1
C1h11orf58 C1qb C1qc Ccn2 Ccng1 Cd63 Cd74 Cdh1 Cdkn1a Cdv3l1 Cebpd Cib1 Cic Clta Cltc Col6a3 Commd6 Commd8 Comt Cp Cr1l Cryab Csrp1 Ctsl Cul3
Cx3cl1 Cxcl10 Cxcl11 Dab2ip Dcn Ddx21 Ddx50 Diaph1 Dnmt1 Dnpep Dot1l Dusp3 Eef1b2 Eif3h Eif4a1 Eif4e Eif5 Eif5b-ps1 Emc3 Enc1 Enpep Epcam Eps8 Etf1 Etnk1
Ewsr1 Fam20c Fastkd2 Fbl Fbln5 Fbxw5 Fgl2 Fhl1 Fkbp5 Fth1 Fxyd2 Gadd45a Gars1 Gclm Gda Gdf15 Ggh Glod5 Glul Gpm6a Gpx3 Gspt1 Gsr Gstm1 Gstp1
Gstt3 Guk1 Hdip1 Herpud1 HIAT1 Hif1a Hk1 Hmga2 Hmgb1 Hmgn1 Hmox1 Hnrnpk Hnrnpm Hspa2 Hspa5 Hspa8 Id1 Ifngr1 Ifrd1 Igfbp5 Il33 Inhbe Irak1 Irf2bpl Itpa
Itprid2 Ivns1abp Jak3 Jmjd1c Kctd1 Kdelr2 Klf6 Klf9 Kmt2b Kti12 Lcn2 Ldha Ldhal1 Lgals3 Litaf Lrrfip1 Lsm5 Ltbp4 Lypla2 Macroh2a1 Manf Mgp Mgst1 Mif Mpc1
Mpp1 Mrfap1 Mrps30 Mrps35 Mxd4 Myh9 Nat8f3 Ndufb11 Ndufb8 Ndufs2 Nedd4l Nfe2l2 Nme2 Nomo1 Nop58 Npc2 Odc1 Osgin1 Ostf1 Pacc1 Palm2akap2 Pcbp1 Pecr Per1 Pitpnb
Plac8 Plat Pmpca Pnpla2 Popdc2 Ppfia4 Ppfibp1 Ppp1cb Prdx1 Psma2 Psma4 Psma5 Psma6 Psmb3 Psmb4 Psmc2 Ptpn11 Pts Pttg1ip Rab11fip5 Rab17 Rab5if Rab6a Ran Rapgef5
Rbbp7 Rbm39 Rbm8a Ren Resf1 Rfk RGD1563521 RGD1564906 Rhcg Rin2 Rnf128 Rnf19a Rpl12 Rpl23 Rpl32 Rpl39 Rps11 Rps15 Rps17 Rps3a Rps5 Rps6 Rps8 Rpsa Rraga
Rsl1d1 Rybp S100a16 Sdcbp Sec23b Secisbp2l Selenoh Selenop Serbp1 Sert1 Sertad1 Sfpq Sft2d2 Sh3bgrl3 Slc25a25 Slc34a2 Slc38a2 Smad5 Snw1 Snx5 Sod1 Son Spag9 Sparc Spp1
Spsb1 Sptbn1 Src Stat3 Stt3b Sulf2 Sult1a1 Tacr1 Taf4 Tagln2 Tent4b Tes Tgif1 Tgoln2 Timm10 Tln1 Tmed9 Tmem150a Tmem252 Tmem50a Tnfrsf12a Tollip Trak1 Trim2 Tsc22d1
Tsc22d3 Tsc22d4 Tuba1b Tubb4b Txn1 Txnip Uba2 Ube2b Ugdh Ugp2 Uhrf2 Umod Uqcrc2 Use1 Usp14 Vdac3 Vim Vmp1 Wdfy1 Wdr1 Wdr13 Wsb2 Ybx1 Ywhah Zc3h15-ps3
Zeb1 Zfp36 Zfp36l1 Zfp36l2 Zfp469 Zfp638 Zwint

Down-regulated or lower (293):
Atp5po, Igsf11, Pck1, Churc1, Mpst, Grpel1, Pdcd6ip, Nme1, Pfdn1, Vps29, Cstb, Maf, Fbxo9, Arid2, Hsd11b2, Slc3a1, C13h1orf115, Rab29, Scoc, Glmp, Sdhb, Trappc6a, Bckdhb, Sostdc1, Echdc2,
Tmt1a, Glb1, Pccb, Plcg1, Rmnd5a, Khk, Fuom, Clpx, Mrps24, Slc25a10, Amacr, Acadvl, Gsta3, Ppp1ca, Alad, Crym, Stmp1, Plau, Pgrmc1, Abhd14a, Ctsh, Ndufb10, Thnsl2, Marchf6, Gdi2,
Hibadh, Mrpl18, Dstn, Swi5, Itm2c, Mcrip2, Adtrp, Nlrp6, Prdx2, Nedd8, Ptgds, PTHR1, Acadl, Map4k3, Cox14, Scnm1, Nipsnap1, Tmem205, Atp5mc1, Serf2, Glrx3, Ubqln1, Tm9sf2, Immt, Igfbp3,
Sdhd, Spp2, Camk2n1, Bdh2, Hadhb, Prkra, Slc7a7, Maf1, Slc7a12, Necap1, Acy1, Slc22a5, Tmlhe, Sesn1, Acadm, Aifm1, Pdia3, Bkgd, Ephx1, Cisd1, Akr1a1, Mrps25, Fmc1, Olfml1, Dus1l,
Oxa1l, RGD1565889, Slc22a1, Vapb, Slc25a4, Bach1, Calm3, Pcca, Ahcy, Dio1, Pllp, Atp6v0e2, Decr1, Haao, Slc22a18, Slc4a4, Srsf5, Agxt2, Calml4, Espn, Rbp1, Thada, Pfdn5, Nme3, Neurl2,
Zfp746, Fahd1, Cxxc5, Ndufs7, Upb1, Pnp, Elovl1, Cpq, Slc19a1, Ppp1cc, Timm23, Park7, UGT1A6, Bri3, Dram2, Acsm2, Timm21, Slc38a3, Farsb, Atp5f1c, Xylb, Grhpr, Ddc, Msrb1, Higd2a,
Acox1, Pgk1, Ldhb, Dhrs1, Inmt, Pgam1, Ldhd, Atp5pb, Adi1, Kifc1, Glyatl2, Apcs, Retsat, Me1, Kgd4, Slc6a8, Psph, Isoc2b, Abhd14b, Septin4, Mcee, Tmem50b, Mrpl15, Fbp1, Banf1,
Psat1, Mtch2, Prph, Lamtor1, Acta2, Acaa1b, Papss1, Dgkg, Washc3, Bsg, Rack1, Hbs1l, LOC100910973, Pyroxd2, Cwc27, Lias, Pdzk1ip1, Kiaa1191, Lrpap1, Copz1, Nr1h4, Vkorc1, Suclg1, Atp6v1c1, Babam2,
Ak3, Ces1c, Prss8, Dao, H1f0, Selenbp1, LOC103690178, Slc27a2, Atp5mc3, Ypel3, Pah, Slc6a18, Klc4, Lrp2, Gsta2, Serp1, Lactb2, Micos10, Idh3g, Hacl1, Galnt11, Psmd3, Abca2, Mdh2, Ndrg1,
Mbd3, LOC690109, Gatm, Dpp7, Fn3k, Tmem223, Prodh2, Slc37a4, Mat2b, Tmbim6, Cltrn, Echs1, Dcxr, Rnf5, Hoga1, Ranbp1, Dmgdh, Lamtor2, Polg2, Cops9, Hao2, Gprc5c, Phpt1, Ip6k1, Timm13,
Cycs, Folr1, Pbld1, Esd, Tmem256, Kdelr1, Uap1l1, Rida, Atp5mc2, Ncbp1, Crtap, Mecom, Tst, Macrod1, Bpnt1, Nudt16l1, Tns1, Cela1, Cmbl, Cryz, Ctbp1, Mrps16, Slc17a5, Ppp2ca, G0s2,
Pdk2, Ethe1, Hspe1, Lamp1, Cyb5a, Cmpk1, Cox7a2l, Dusp7, Ddx27, Mtarc2, Slc22a12, G6pc1, Anpep, Nit2, Tmem147, Aldh6a1, Fmo1, Acaa2

Gene set: Bacitracin-380 mg/kg in Corn Oil-Rat-Kidney-1d
